Organism: Homo sapiens
Source: Enrichr library LINCS L1000 Chem Pert
Set type: genes differentially expressed after treatment with a drug or compound
Resource: https://clue.io/

Up-regulated or higher (70):
ABR ALDH9A1 ALDOA ALOX5AP APBB2 ATN1 BABAM2 BRD3OS CCND2 CD163 CD80 CHAC1 CLEC1B CXCR5 DKFZP434A062 EI24 EID1 FGA FSD1 GJB3 GPATCH1 IDH3A IDUA IGF2R INHBA
ITCH ITGA2 JAG2 JMJD7 KCND3 KCNMA1 KCNQ2 KDELR2 KLHL9 KRIT1 KRT84 LEPR LHCGR LIPT1 LONP2 LSM14A MARS1 MLEC MRM2 NPEPL1 NRG1 NRIP3 OGT P2RY14 P2RY2
PGAM1 PHC1 PKLR PPIA PPP1R13L PPP1R14B PTPRC RBCK1 REEP4 RELB RPA1 RPS6KB1 RREB1 TGM1 TRAM2 WASHC3 WASHC4 ZNF329 ZNF335 ZNF492

Down-regulated or lower (25):
ELAC2, CAPNS1, ATG3, ACSF2, HDLBP, CENPM, EDEM2, CACNB1, MTF2, DLGAP2, HSP90AA1, BAHD1, DLK2, PLS3, NCK2, C6orf62, GOLGB1, CD164, CENPS, CIB2, GPER1, PLP1, HADHB, IARS2, ERAP1

Set: CPC004 HCC515 6H-l 161982-10.0
